Gene list: Esmolol
Species: Homo sapiens
Database: Harmonizome dataset DeepCoverMOA Drug Mechanisms of Action
Description: A carboxylic ester that is methyl 3-(4-hydroxyphenyl)propanoate in which the hydrogen attached to the phenoic hydroxy group is substituted by a 2-hydroxy-3-(isopropylamino)propyl group. A cardioselective and short-acting beta1 receptor blocker with rapid onset but lacking intrinsic sympathomimetic and membrane-stabilising properties, it is used as the hydrochloride salt in the management of supraventricular arrhythmias, and for the control of hypertension and tachycardia during surgery. (Chemical Entities of Biological Interest Ontology, CHEBI_4856)
Link: https://pubchem.ncbi.nlm.nih.gov/compound/59768
Set type: drug perturbation
Association: gene-small molecule associations by differential expression of gene following small molecule perturbation
Measurement: protein expression by mass spectrometry

High expression (100):
NPHP3, YAP1, PPP2R3A, ANKRD26, MYL3, MARK4, CSTF2, ZNF587, CRADD, CCDC117, ELOC, PXDN, TIMM10B, FBXL3, CENPP, PXMP2, WNK2, MYL6, DCTN2, RPS25, WHAMM, SYDE1, ZBTB47, TEPSIN, PIH1D1,
FKBP1A, KCTD5, STARD13, HES1, NUP62, RPLP1, CALM2, BAG4, CLTA, CD320, HAUS7, NAXE, B2M, SLC6A9, POLR2I, BCAS2, RPE, GNG5, PDE3B, PEX5, CTSV, SGTA, COPS4, HSP90AA4P, CAPZB,
CENPL, RABEP1, RPLP2, TRMT112, ZNF407, SYAP1, CUTA, INPP5A, ZNF92, GINS3, TET3, SET, BMP4, LGALSL, CD81, MTX2, YBX3, EEIG2, NLRX1, AGRN, DNAAF2, RPL37, ATP6V0D1, MALSU1, MIEN1,
ZNF584, FAM241B, KLHL18, TRAPPC2, MYLK, UBE2W, F2R, PSMB9, TBC1D32, ATG3, RNASEH2C, RIMOC1, UCHL3, KLHL22, PEX19, ATP13A2, TBC1D13, CHCHD4, UBE2A, HPCAL4, ZSCAN21, SMIM12, MDP1, FGFRL1, ATXN7L3B

Low expression (98):
COBL KMT2B ZBTB38 ARHGAP42 NEK4 BLOC1S4 DES ZNF557 SASH1 PLEKHA3 OTUB2 HMOX1 GNPTG PGAP4 TRIM62 CCDC57 OASL CTU1 ARSB IGFN1 COMMD6 TPM4 TMEM184A PCGF5 IFIT3
ZNF749 TNFRSF6B CFAP410 ZNF354A KCTD1 BTBD8 C18orf32 DOLPP1 RNF6 ATP5PF C2CD2L POLR2L RAB20 ATN1 CD63 IL13RA1 RCOR2 HAL HSPA12B SNAPC3 NDEL1 CEP152 CRIM1 SPRED2 C1orf52
GPR180 HOXA10 SUCO ZNF689 TAOK2 CPE SLC5A6 CLDN3 SHANK2 RPS29 ABCD1 IFIH1 DLG1 PACSIN1 DENND4A SLC25A33 GPAT2 RAP1B ELL3 MSX1 RIC1 MANEA CDKN1A TCOF1 PHLDA3
CD2BP2 REL SLC12A4 THEMIS2 CHCHD6 DCAF5 CHST12 MUC16 PTGES MANEAL SDHAF4 UBIAD1 KIRREL1 NDST1 ICAM5 AHI1 ELF4 TMED4 NCKAP1L PCDH1 ST3GAL4 TAF1D ACTN4
